Organism: Homo sapiens
Source: Enrichr library LINCS L1000 Chem Pert
Set type: genes differentially expressed after treatment with a drug or compound
Resource: https://clue.io/

Up-regulated or higher (15):
ADH5 ESR1 CDH3 IL17RC ZBTB3 ASRGL1 CD320 COLGALT2 DSG2 OGT CRY2 ITSN1 GDI2 C2CD2L CREB1

Down-regulated or lower (27):
- ADK (adenosine kinase)
- AAGAB (alpha and gamma adaptin binding protein)
- DR1 (down-regulator of transcription 1)
- ACAA2 (acetyl-CoA acyltransferase 2)
- CTTN (cortactin)
- LRRC41 (leucine rich repeat containing 41)
- FGA (fibrinogen alpha chain)
- CD7 (CD7 molecule)
- TMEM164 (transmembrane protein 164)
- TM9SF1 (transmembrane 9 superfamily member 1)
- ERG28 (ergosterol biosynthesis 28 homolog)
- DYRK1B (dual specificity tyrosine phosphorylation regulated kinase 1B)
- HUNK (hormonally up-regulated Neu-associated kinase)
- NPM1 (nucleophosmin 1)
- IL17RC (interleukin 17 receptor C)
- IL12A (interleukin 12A)
- NRG1 (neuregulin 1)
- BPHL (biphenyl hydrolase like)
- LHFPL6 (LHFPL tetraspan subfamily member 6)
- IL1R1 (interleukin 1 receptor type 1)
- BBIP1 (BBSome interacting protein 1)
- RTN3 (reticulon 3)
- XPNPEP2 (X-prolyl aminopeptidase 2)
- KCTD12 (potassium channel tetramerization domain containing 12)
- PTPN21 (protein tyrosine phosphatase non-receptor type 21)
- DKK3 (dickkopf Wnt signaling pathway inhibitor 3)
- BMP15 (bone morphogenetic protein 15)

Gene list: CPC002 PC3 6H-cyclosporin a-10.0
